Set: CPC014 SKB 24H-hy-10044-10.0
Species: Homo sapiens
Database: Enrichr library LINCS L1000 Chem Pert
Set type: genes differentially expressed after treatment with a drug or compound
Resource: https://clue.io/

Up-regulated or higher (62):
AAK1 ABCC8 AKR7A3 ALX3 ANK1 APOBR ASCC3 ATP6V1C1 AURKA AZU1 BHLHE40 BLK BTN3A2 CASP6 CCND1 CCR9 CD33 CD3E CD47 CDADC1 CDC45 CHST10 COL1A1 CSN3 DACT1
DDX17 DDX43 DHRS2 EDA EHD1 EHMT1 EPHA3 FAM149B1 GCAT GGCX GPER1 HFE HIGD1A IPPK ITGA7 KIAA0753 KLRC3 LOC1720 MISP MPC2 NPY4R NR0B1 NR0B2 ODAD2 PMM2
PRDM14 PRP4K RPAIN RUVBL1 SKP1 TANC2 TP53BP1 TRAPPC10 TRAPPC3 TRIM13 WNT6 ZNF862

Down-regulated or lower (98):
- CLSTN1 (calsyntenin 1)
- ASRGL1 (asparaginase and isoaspartyl peptidase 1)
- STIMATE (STIM activating enhancer)
- KCND3 (potassium voltage-gated channel subfamily D member 3)
- HTR3A (5-hydroxytryptamine receptor 3A)
- GPLD1 (glycosylphosphatidylinositol specific phospholipase D1)
- BTD (biotinidase)
- ELAVL4 (ELAV like RNA binding protein 4)
- ERAL1 (Era like 12S mitochondrial rRNA chaperone 1)
- ACVR1 (activin A receptor type 1)
- NIBAN1 (niban apoptosis regulator 1)
- NOL3 (nucleolar protein 3)
- ETS2 (ETS proto-oncogene 2, transcription factor)
- DGCR6L (DiGeorge syndrome critical region gene 6 like)
- ABCG1 (ATP binding cassette subfamily G member 1)
- CHST3 (carbohydrate sulfotransferase 3)
- YJU2 (YJU2 splicing factor homolog)
- DDX28 (DEAD-box helicase 28)
- AKAP13 (A-kinase anchoring protein 13)
- FADS3 (fatty acid desaturase 3)
- GTF2E1 (general transcription factor IIE subunit 1)
- GBE1 (1,4-alpha-glucan branching enzyme 1)
- RBCK1 (RANBP2-type and C3HC4-type zinc finger containing 1)
- CCL18 (C-C motif chemokine ligand 18)
- OR10J1 (olfactory receptor family 10 subfamily J member 1)
- DICER1 (dicer 1, ribonuclease III)
- P4HTM (prolyl 4-hydroxylase, transmembrane)
- CA12 (carbonic anhydrase 12)
- CBLB (Cbl proto-oncogene B)
- AKT1 (AKT serine/threonine kinase 1)
- CCHCR1 (coiled-coil alpha-helical rod protein 1)
- NUP133 (nucleoporin 133)
- AGGF1 (angiogenic factor with G-patch and FHA domains 1)
- TENT4A (terminal nucleotidyltransferase 4A)
- KLHL20 (kelch like family member 20)
- POP4 (POP4 ribonuclease P/MRP subunit)
- JMJD7 (jumonji domain containing 7)
- SNCA (synuclein alpha)
- TRPV6 (transient receptor potential cation channel subfamily V member 6)
- NAXD (NAD(P)HX dehydratase)
- RBM15B (RNA binding motif protein 15B)
- P2RY2 (purinergic receptor P2Y2)
- RASGRF1 (Ras protein specific guanine nucleotide releasing factor 1)
- MAPK13 (mitogen-activated protein kinase 13)
- CDK13 (cyclin dependent kinase 13)
- ADCY2 (adenylate cyclase 2)
- ADAMTS7 (ADAM metallopeptidase with thrombospondin type 1 motif 7)
- PRKAG2 (protein kinase AMP-activated non-catalytic subunit gamma 2)
- ITGA2B (integrin subunit alpha 2b)
- LAMC3 (laminin subunit gamma 3)
- GHR (growth hormone receptor)
- CDC14A (cell division cycle 14A)
- GRID2 (glutamate ionotropic receptor delta type subunit 2)
- DKC1 (dyskerin pseudouridine synthase 1)
- DSG2 (desmoglein 2)
- ARHGAP28 (Rho GTPase activating protein 28)
- ABCA4 (ATP binding cassette subfamily A member 4)
- EP400 (E1A binding protein p400)
- GAPDH (glyceraldehyde-3-phosphate dehydrogenase)
- BATF (basic leucine zipper ATF-like transcription factor)
- ASF1A (anti-silencing function 1A histone chaperone)
- ZNF813 (zinc finger protein 813)
- SHC1 (SHC adaptor protein 1)
- ADH5 (alcohol dehydrogenase 5 (class III), chi polypeptide)
- TMEM109 (transmembrane protein 109)
- TUBB6 (tubulin beta 6 class V)
- TM4SF1 (transmembrane 4 L six family member 1)
- DPF2 (double PHD fingers 2)
- DLGAP4 (DLG associated protein 4)
- CD58 (CD58 molecule)
- P2RY14 (purinergic receptor P2Y14)
- AVEN (apoptosis and caspase activation inhibitor)
- CD55 (CD55 molecule (Cromer blood group))
- ESRRA (estrogen related receptor alpha)
- C14orf93 (chromosome 14 open reading frame 93)
- RRP8 (ribosomal RNA processing 8)
- IFNA2 (interferon alpha 2)
- CYP2W1 (cytochrome P450 family 2 subfamily W member 1)
- DYRK2 (dual specificity tyrosine phosphorylation regulated kinase 2)
- CPNE3 (copine 3)
- ZNF329 (zinc finger protein 329)
- RETREG2 (reticulophagy regulator family member 2)
- CMPK1 (cytidine/uridine monophosphate kinase 1)
- NTRK2 (neurotrophic receptor tyrosine kinase 2)
- IL16 (interleukin 16)
- ADRB2 (adrenoceptor beta 2)
- ADRA1A (adrenoceptor alpha 1A)
- CBFA2T2 (CBFA2/RUNX1 partner transcriptional co-repressor 2)
- ASB4 (ankyrin repeat and SOCS box containing 4)
- BRD3OS (BRD3 opposite strand)
- ASGR1 (asialoglycoprotein receptor 1)
- EXOG (exo/endonuclease G)
- CD86 (CD86 molecule)
- BZW1 (basic leucine zipper and W2 domains 1)
- CNOT4 (CCR4-NOT transcription complex subunit 4)
- CEP97 (centrosomal protein 97)
- CRB1 (crumbs cell polarity complex component 1)
- CILP (cartilage intermediate layer protein)
